Organism: Homo sapiens
Source: Enrichr library LINCS L1000 Chem Pert
Set type: genes differentially expressed after treatment with a drug or compound
Resource: https://clue.io/

Up-regulated or higher (33):
ARID1A AP2S1 CALM1 ACBD3 BAZ2A NOP14-AS1 CDV3 KAZN ZNHIT2 NCKAP1 MBNL1 ZNF79 CLTB FAM234B MLNR ZNHIT6 ADRA1A IL16 EPB41L1 ATXN7L1 CHRD SLC14A2 DSC3 BMP7 AKR1C3
ATP8B2 CNPPD1 ALDOC ITFG2 ZNF783 IFNA2 CD4 MDN1

Down-regulated or lower (28):
- LINC01565 (long independently transcribed non-coding RNA 1565)
- BAX (BCL2 associated X, apoptosis regulator)
- NPC1 (NPC intracellular cholesterol transporter 1)
- LAGE3 (L antigen family member 3)
- PPWD1 (peptidylprolyl isomerase domain and WD repeat containing 1)
- CLCN7 (Cl-/H+ antiporter 7)
- CAPN1 (calpain 1)
- EGR1 (early growth response 1)
- DKFZP434A062 (uncharacterized LOC26102)
- AAK1 (AP2 associated kinase 1)
- CBFA2T2 (CBFA2/RUNX1 partner transcriptional co-repressor 2)
- NAXD (NAD(P)HX dehydratase)
- ODR4 (odr-4 GPCR localization factor homolog)
- IGFBP1 (insulin like growth factor binding protein 1)
- ANO10 (anoctamin 10)
- ASIC2 (acid sensing ion channel subunit 2)
- GNG5 (G protein subunit gamma 5)
- ATP6V0A1 (ATPase H+ transporting V0 subunit a1)
- OXA1L (OXA1L mitochondrial inner membrane insertase)
- BMAL1 (basic helix-loop-helix ARNT like 1)
- CDHR1 (cadherin related family member 1)
- PCLAF (PCNA clamp associated factor)
- ANKRA2 (ankyrin repeat family A member 2)
- GMNN (geminin DNA replication inhibitor)
- AVEN (apoptosis and caspase activation inhibitor)
- CXCR3 (C-X-C motif chemokine receptor 3)
- PGAP4 (post-GPI attachment to proteins GalNAc transferase 4)
- CALCOCO1 (calcium binding and coiled-coil domain 1)

Gene list: CPC002 VCAP 6H-sb 431542-10.0
